5211181-834
Homo sapiens, Harmonizome dataset CMAP Signatures of Differentially Expressed Genes for Small Molecules

Set type: small molecule perturbation
Association: gene-small molecule associations by differential expression of gene following small molecule perturbation
Measurement: gene expression by microarray

Increased expression (99):
KREMEN2, DUSP13B, B9D2, ZNF692, IPO8, DIO2, PLAT, PASK, P2RY6, SAPCD1, PLA2G3, MAPK11, EFNA3, NEBL, CYP1A1, NEDD9, CRELD1, TTC28, FNDC3A, EPM2A, RFTN1, CDC42BPA, DOK1, GOSR2, PDE12,
CPTP, PRPH, MCOLN3, MYO1E, FLJ22184, EXPH5, TK2, CREM, EN2, WWTR1, EML2, TCOF1, ENPEP, CDC14B, MTHFR, MC1R, FBXO46, SLC7A11, TNFAIP3, GADD45A, AXIN1, RNF208, RNF24, GPR153, CELSR3,
FADS2, CYP1B1, DNAJB4, IKBKE, RANBP1, CHAC1, TAP2, GNG4, STYK1, KHNYN, ZNF444, DIMT1, H6PD, ST3GAL5, E2F4, PSEN2, DOK4, BBS4, KCNK1, CYLC1, PITPNM1, OSGIN1, EDRF1, ADGRL1, VPS13D,
DNAJC6, GIT1, NYNRIN, FADS3, ZNF473, AKR1C3, DYNC2H1, EIF3M, ROBO1, USP27X, ERCC5, VAMP4, RASSF1, DDIT4, YTHDC2, ZKSCAN3, SCAPER, SUMO1, CBX4, TMPRSS4, CD58, NR3C1, CCDC69, PDE4DIP

Decreased expression (97):
ABCA11P, ACOT8, ACTL8, ALOX12P2, ANKFY1, ARHGAP45, ARHGDIB, ARHGEF26, ARHGEF6, ATP8B1, B4GALT2, BAHCC1, BCL9, BTF3P12, C1orf56, C21orf91, CABP2, CEP97, CINP, CPPED1, CTAGE9, CYP26A1, CYP4F11, DENND4C, DHX35,
DIP2A, EDEM2, FAN1, FBXW12, FOSL1, FOXC1, GALK1, GNA14, GTF3C5, H2BC10, H3C8, HAUS2, HLA-J, IL17RA, INPP5E, IRF7, IRX4, KAT2B, KRT15, L2HGDH, LRIG2, MCPH1, MRNIP, MRPS18C, MTA2,
MTSS2, MUM1, NUP42, PARD6B, PCDHB13, PIGN, POLL, PPP4R3B, PRRG2, PTOV1, PTTG3P, RIGI, RNF2, RPRM, RUFY2, SCML2, SCYL2, SEC22A, SFMBT1, SLC26A6, SLC41A3, SMG1, SNX15, SP1, SPATA1,
STAG3, SUGP1, SUZ12P1, TCTN2, TIGD6, TLN1, TMEM165, TRIM52, TUBA3C, UGGT2, USP6, VAV1, VCPIP1, VEGFC, VGF, ZNF329, ZNF45, ZNF551, ZNF552, ZNF611, ZNF813, ZNF84
